Organism: Homo sapiens
Source: Harmonizome dataset LINCS L1000 CMAP Chemical Perturbation Consensus Signatures
Set type: small molecule perturbation
Association: gene-small molecule associations by differential expression of gene following small molecule perturbation
Measurement: gene expression by L1000 assay

Increased expression (222):
CFI, ZNF264, TNFRSF10B, MAP4K1, TRIM38, IL33, MMP26, CCL2, ADAMTS9, MMP7, ESR1, RNF125, ETV5, PIK3C2B, CXCL14, TNFSF10, GNAL, FMO1, SPDEF, SVEP1, CBR3, OSMR, MITF, MYDGF, DSTYK,
NPIPB3, ZNF652, MOXD1, SFRP1, ZNF224, TYMS, IGF1, PPP2R3A, HFE, DCP1A, ERAP2, PROS1, LACTB2, DAPP1, TMEM176B, MTFR1, GGNBP2, EMX2, HTR2B, CST6, HAUS2, POLR1B, ARHGEF5, CPQ, ZNF721,
BIRC3, PTPRC, TIMP1, POM121L2, SEMA3A, ZNF611, CDH3, CCL21, CCL19, SEMA4D, SLC6A12, LIMS3, GPR171, C1R, GPR157, MEOX1, GSS, SP2, TASOR, IL37, ADAM28, GPNMB, FBXW12, GPR153, CTSH,
DIP2A, HLA-DOB, MFSD11, LPGAT1, PLLP, CTSC, DCPH1, RALGPS2, MCTP2, IL9R, RELB, TMEM176A, MATN1, HTATSF1, IFI27, ZNF12, RFX5, COL15A1, COBL, MAPK13, VWA5A, ITGA4, UTP11, IL1R1, IP6K2,
IFIT3, RNF39, TRPC6, SHMT1, GLYAT, POU2F1, BNIP3L, HERC6, CCR2, CLDND1, EGFR, ALPK1, POLR2J4, SLCO3A1, BBOX1, SLC16A4, STK17A, FGD6, ABI3BP, FNBP4, LRRC37A3, CREB5, CLDN3, SPIB, PANX1,
CD63, TSPAN1, TBXT, P2RY6, C3, DHX8, IL18, CSF1R, STAT5A, GGT5, MBD1, MOB3B, HOXB7, NCK1, RTP4, HNF1B, PARP4, IRF9, RORA, CITED1, RBPMS, OSR2, LANCL1, ZNF160, ANKRA2,
GPR137B, EPB41L3, ZNF701, SEMA6D, IFNGR1, NNMT, SKAP1, LAMA2, RARRES2, SFRP4, GATA3, RBBP8, PGR, S100B, EPS8, OAS3, RPS6KA5, OGDHL, TAF1D, GAS7, FUZ, INCENP, ATXN7, IL17RB, TULP3,
CHST4, MATN2, SPN, LRP2, PLEKHA1, SPAG4, RPL23AP32, MX1, MED13, SRI, PDZK1, HTR3A, BTBD18, C1RL, WNT2, ANXA13, HEY2, RAPGEF5, RASSF9, ATP5IF1, SERPINA5, DYNLT3, EBLN2, ADGRG2, MYLIP,
ZNHIT3, MBTPS2, PTHLH, CLN8, SPON2, MRPS15, UBQLN4, TAOK1, IL17RA, DYNC2LI1, ATG14, KDSR, DCSTAMP, MEOX2, CEL, PRR11, TAF4B, SNTB2, RBM5, HOXA11, AGA, ZBTB20

Decreased expression (222):
PDS5B KIF5C TREM1 MIR600HG KPTN CLIC3 SLC7A5 DCAF17 RRP12 ZNF692 ABAT TTLL12 PAX9 GNG4 ESM1 KIAA0586 EIF4EBP1 NR0B2 FUT9 HAS1 ATP11B INTS3 BSPRY KDM5B PPP4R3B
HES1 PITX1 SCAPER TAGLN KLHL23 KRT12 PITX2 ASMT DLEU1 PADI4 SIPA1L3 SELENOW BORCS8 OPRK1 VIL1 PPM1E KRT24 TOM1 SCMH1 MED20 LILRP2 EGFL7 EDDM3A LSM14B BCL11A
JUNB KCNQ1 KCTD15 LMO1 KRTAP1-1 NACA2 WASF1 GMDS THADA WDHD1 ABCA11P TMPRSS2 DGKB PSMG1 RASGRP2 CCDC92 EHD1 CAMKMT CCL25 TDRD1 SLC30A4 DLG4 GHRH YARS1 TFRC
APOBEC3A GATA4 RPL23AP7 GADD45G EIPR1 ZNF276 DCX IVNS1ABP KAT8 DNASE2B STOML1 BMPR1B PRDM16 RNASEH2A TMEM127 ENO3 PRR7 DPY19L2P2 TRA2B TRMT1 GABRA3 ETFB ZNF177 INTS12 ZNF813
CRIP2 QTRT1 ADCY2 MGAM MLH3 B3GALT2 SH3TC1 PHACTR1 SLC15A2 ZNF331 ACTR3B ATAT1 SMAD6 NPAS1 STYXL1 SLC12A5 FUS FZD5 KCNJ4 ACTL6A ARHGEF9 CNPY3 GGA1 ESRRG YIF1A
MACIR SUV39H2 C9orf40 ZNF202 DUSP9 CD177 ADRB1 RFPL1S LPAR4 KRT16 LRIT1 ANXA6 RAP1GDS1 COL5A1 PACS2 PKP1 OTUD7B TBC1D13 CCT5 HSP90AA1 FLNA RNF121 MBTPS1 CLASRP PRMT1
MUSK ARHGEF18 HIC2 LYPD3 SLC30A10 ABCC10 GFI1B CHFR ADGRB3 GDI2 CDK9 CASD1 KRT37 CKAP4 MYT1L CRISP3 DOC2A BANF1 ARMC6 COLGALT1 ZFP69B ZBTB18 HAUS6 PPP1R14B RAG2
FEV TSPAN2 TMEM38B CA14 TMSB15A MBNL3 CFL1 MRPS18C PIEZO1 GPR135 MUC7 PPP6R3 EDDM3B ARMCX4 CDKN2B TMEM184B CHORDC1 CACYBP PTGES3 TNIP1 KRTAP5-9 DESI1 MTUS2 ZBTB48 HTN3
PPAT PROC SMCO4 PWAR5 S100A7 PEG3 DNTT PSPH CCT4 ANGPT1 SMG7-AS1 S100A12 TAF6 EHBP1L1 ZSCAN12 CNGA3 ITGA5 UAP1L1 C1orf159 HTR7 BTBD2 SERBP1

Gene set: BRD-K22244754
